Flumatinib (mesylate)_HepG2/C3A
Homo sapiens, Harmonizome dataset Tahoe Therapeutics Tahoe 100M Perturbation Atlas

Flumatinib (mesylate) perturbation in HepG2/C3A cell line (Tahoe Therapeutics)

Set type: drug perturbation
Association: gene-drug perturbation associations by differential expression of gene following drug perturbation
Measurement: gene expression by RNA-seq

Increased expression (100):
- FBF1 (Fas binding factor 1)
- EEF2 (eukaryotic translation elongation factor 2)
- TF (transferrin)
- RALGAPA2 (Ral GTPase activating protein catalytic subunit alpha 2)
- IGF2 (insulin like growth factor 2)
- FNDC3B (fibronectin type III domain containing 3B)
- SPTBN1 (spectrin beta, non-erythrocytic 1)
- PRELID2 (PRELI domain containing 2)
- ACSL4 (acyl-CoA synthetase long chain family member 4)
- PLOD2 (procollagen-lysine,2-oxoglutarate 5-dioxygenase 2)
- SDC4 (syndecan 4)
- LRRTM4 (leucine rich repeat transmembrane neuronal 4)
- AFDN (afadin, adherens junction formation factor)
- MYH9 (myosin heavy chain 9)
- RPL4 (ribosomal protein L4)
- RPS12 (ribosomal protein S12)
- PEG10 (paternally expressed 10)
- PTPRM (protein tyrosine phosphatase receptor type M)
- DTNA (dystrobrevin alpha)
- VPS54 (VPS54 subunit of GARP complex)
- GBE1 (1,4-alpha-glucan branching enzyme 1)
- ITPR2 (inositol 1,4,5-trisphosphate receptor type 2)
- NEDD9 (neural precursor cell expressed, developmentally down-regulated 9)
- NEDD4L (NEDD4 like E3 ubiquitin protein ligase)
- SERPINE1 (serpin family E member 1)
- MAN1A1 (mannosidase alpha class 1A member 1)
- KIF5B (kinesin family member 5B)
- HNRNPA1 (heterogeneous nuclear ribonucleoprotein A1)
- DDIT4 (DNA damage inducible transcript 4)
- FN1 (fibronectin 1)
- PTTG1IP (PTTG1 interacting protein)
- SRRM2 (serine/arginine repetitive matrix 2)
- RAPGEF1 (Rap guanine nucleotide exchange factor 1)
- UACA (uveal autoantigen with coiled-coil domains and ankyrin repeats)
- ZMIZ1 (zinc finger MIZ-type containing 1)
- RPL3 (ribosomal protein L3)
- ROBO1 (roundabout guidance receptor 1)
- PHYHIPL (phytanoyl-CoA 2-hydroxylase interacting protein like)
- MXI1 (MAX interactor 1, dimerization protein)
- SORL1 (sortilin related receptor 1)
- CAMTA1 (calmodulin binding transcription activator 1)
- UBA6 (ubiquitin like modifier activating enzyme 6)
- LRMDA (leucine rich melanocyte differentiation associated)
- MSI2 (musashi RNA binding protein 2)
- FMNL2 (formin like 2)
- AHR (aryl hydrocarbon receptor)
- KDM7A (lysine demethylase 7A)
- DOCK4 (dedicator of cytokinesis 4)
- PHF3 (PHD finger protein 3)
- MTUS1 (microtubule associated scaffold protein 1)
- ID2 (inhibitor of DNA binding 2)
- EIF3A (eukaryotic translation initiation factor 3 subunit A)
- BHLHE40 (basic helix-loop-helix family member e40)
- FHIP1A (FHF complex subunit HOOK interacting protein 1A)
- RPS3 (ribosomal protein S3)
- HSP90AB1 (heat shock protein 90 alpha family class B member 1)
- SMAP1 (small ArfGAP 1)
- GPAM (glycerol-3-phosphate acyltransferase, mitochondrial)
- EGLN1 (egl-9 family hypoxia inducible factor 1)
- ERRFI1 (ERBB receptor feedback inhibitor 1)
- ITPR3 (inositol 1,4,5-trisphosphate receptor type 3)
- NFE2L1 (NFE2 like bZIP transcription factor 1)
- MDM2 (MDM2 proto-oncogene)
- HOOK2 (hook microtubule tethering protein 2)
- MKI67 (marker of proliferation Ki-67)
- ADGRG6 (adhesion G protein-coupled receptor G6)
- PEG3 (paternally expressed 3)
- BIRC3 (baculoviral IAP repeat containing 3)
- FAM13A (family with sequence similarity 13 member A)
- LRRC1 (leucine rich repeat containing 1)
- SBF2 (SET binding factor 2)
- ICAM1 (intercellular adhesion molecule 1)
- SLC41A2 (solute carrier family 41 member 2)
- KIF1B (kinesin family member 1B)
- ANXA5 (annexin A5)
- CENPF (centromere protein F)
- AUH (AU RNA binding methylglutaconyl-CoA hydratase)
- PDZD8 (PDZ domain containing 8)
- PPP1R15A (protein phosphatase 1 regulatory subunit 15A)
- ATRN (attractin)
- ERO1A (endoplasmic reticulum oxidoreductase 1 alpha)
- WWC2 (WW and C2 domain containing 2)
- CLIC1 (CLIC family member 1)
- SLC2A1 (solute carrier family 2 member 1)
- RNF145 (ring finger protein 145)
- HELZ (helicase with zinc finger)
- PPME1 (protein phosphatase methylesterase 1)
- APOH (apolipoprotein H)
- BNIP3L (BCL2 interacting protein 3 like)
- ABCA1 (ATP binding cassette subfamily A member 1)
- ZFP36L2 (ZFP36 like 2 zinc finger CCCH-type)
- BNIP3 (BCL2 interacting protein 3)
- FNIP1 (folliculin interacting protein 1)
- SRRM1 (serine and arginine repetitive matrix 1)
- MAP3K2 (mitogen-activated protein kinase kinase kinase 2)
- PDE8A (phosphodiesterase 8A)
- WDFY2 (WD repeat and FYVE domain containing 2)
- MAP4K3 (mitogen-activated protein kinase kinase kinase kinase 3)
- STK17A (serine/threonine kinase 17a)
- KMT2C (lysine methyltransferase 2C)

Decreased expression (100):
SERPINA1, AKAP12, ITGA2, GAPDH, PLCB1, RPS6, EHBP1, IGFBP1, GPC6, TPT1, APOA2, SVIL, STAT1, MT2A, FRMD5, RBM39, TM4SF1, APOB, HSP90B1, ITGB1, RRBP1, C3, TIMP1, ZBTB20, ITGAV,
FOXP1, ZMYND8, UBC, PARD3, STAU1, TRIP12, DNAH17, PABPC1, TMSB10, RPS24, BCL2L1, ROCK2, RERE, JMJD1C, MAML2, NRIP1, ENO1, ANKRD11, ACSL3, B2M, DCBLD2, VCL, CP, UBXN4, BMPR2,
RPL38, NPAS2, APLP2, ARHGEF18, RIGI, GMDS, ITGA1, EIF2AK2, PITPNC1, GNB1, AMBP, RPS21, EIF4G2, MRTFA, RPS13, PDGFB, FARP1, EXT1, USP34, TNFSF14, SLC38A2, RPLP0, ACYP2, ABTB3, LIMS1,
SMURF2, RPLP2, MX2, RPLP1, ZFAND3, SPATS2L, GCC2, HSPA5, PNRC1, ENKUR, PARP14, MAP1LC3B, PTCHD4, H3-3B, SERPINA3, FUS, TRAM1, CPEB4, RUNX1, ATP10A, ACTR3, S100A9, CTSB, CFB, FTL
